TCS-OX2-29
Homo sapiens, Harmonizome dataset DeepCoverMOA Drug Mechanisms of Action

Link: https://pubchem.ncbi.nlm.nih.gov/compound/10408514
Set type: drug perturbation
Association: gene-small molecule associations by differential expression of gene following small molecule perturbation
Measurement: protein expression by mass spectrometry

High expression (100):
- TEN1 (TEN1 subunit of CST complex)
- SLC26A11 (solute carrier family 26 member 11)
- CROCC2 (ciliary rootlet coiled-coil, rootletin family member 2)
- PCTP (phosphatidylcholine transfer protein)
- NALCN (sodium leak channel, non-selective)
- EPHA4 (EPH receptor A4)
- ABHD4 (abhydrolase domain containing 4, N-acyl phospholipase B)
- SEPTIN4 (septin 4)
- PFKFB1 (6-phosphofructo-2-kinase/fructose-2,6-biphosphatase 1)
- MYH13 (myosin heavy chain 13)
- RNPEPL1 (arginyl aminopeptidase like 1)
- RAD54L (RAD54 like)
- RAB27B (RAB27B, member RAS oncogene family)
- ADGRE2 (adhesion G protein-coupled receptor E2)
- CYP24A1 (cytochrome P450 family 24 subfamily A member 1)
- CEP72 (centrosomal protein 72)
- ALPK3 (alpha kinase 3)
- CTNND2 (catenin delta 2)
- KLHL29 (kelch like family member 29)
- SLC30A6 (solute carrier family 30 member 6)
- STARD4 (StAR related lipid transfer domain containing 4)
- ZNF224 (zinc finger protein 224)
- CENPH (centromere protein H)
- NAA80 (N-alpha-acetyltransferase 80, NatH catalytic subunit)
- RNF146 (ring finger protein 146)
- ZNF136 (zinc finger protein 136)
- NEIL3 (nei like DNA glycosylase 3)
- FJX1 (four-jointed box kinase 1)
- ZFP37 (ZFP37 zinc finger protein)
- DCBLD1 (discoidin, CUB and LCCL domain containing 1)
- MFSD6 (major facilitator superfamily domain containing 6)
- FCHO1 (FCH and mu domain containing endocytic adaptor 1)
- ZDHHC23 (zDHHC palmitoyltransferase 23)
- TOMM7 (translocase of outer mitochondrial membrane 7)
- CYB5B (cytochrome b5 type B)
- MAGEA2 (MAGE family member A2)
- MYZAP (myocardial zonula adherens protein)
- AUNIP (aurora kinase A and ninein interacting protein)
- SET (SET nuclear proto-oncogene)
- DYNLL1 (dynein light chain LC8-type 1)
- ELFN1 (extracellular leucine rich repeat and fibronectin type III domain containing 1)
- SNRPF (small nuclear ribonucleoprotein polypeptide F)
- GLMP (glycosylated lysosomal membrane protein)
- DESI2 (desumoylating isopeptidase 2)
- PCDHGA10 (protocadherin gamma subfamily A, 10)
- CYP2U1 (cytochrome P450 family 2 subfamily U member 1)
- PTBP1 (polypyrimidine tract binding protein 1)
- RNF6 (ring finger protein 6)
- HIVEP2 (HIVEP zinc finger 2)
- PON3 (paraoxonase 3)
- DDN (dendrin)
- H2BC20P (H2B clustered histone 20, pseudogene)
- HEMK2 (HemK methyltransferase 2, ETF1 glutamine and histone H4 lysine)
- RPL36AL (ribosomal protein L36a like)
- TMEM222 (transmembrane protein 222)
- COQ10B (coenzyme Q10B)
- ERICH1 (glutamate rich 1)
- CCDC15 (coiled-coil domain containing 15)
- PDP2 (pyruvate dehydrogenase phosphatase catalytic subunit 2)
- USP28 (ubiquitin specific peptidase 28)
- ZBTB4 (zinc finger and BTB domain containing 4)
- NOL12 (nucleolar protein 12)
- PRKAA2 (protein kinase AMP-activated catalytic subunit alpha 2)
- CREG1 (cellular repressor of E1A stimulated genes 1)
- IER5 (immediate early response 5)
- LRFN4 (leucine rich repeat and fibronectin type III domain containing 4)
- IER3IP1 (immediate early response 3 interacting protein 1)
- LMX1B (LIM homeobox transcription factor 1 beta)
- HACD1 (3-hydroxyacyl-CoA dehydratase 1)
- TRIM62 (tripartite motif containing 62)
- PEX12 (peroxisomal biogenesis factor 12)
- RMDN2 (regulator of microtubule dynamics 2)
- RUNDC1 (RUN domain containing 1)
- CCDC9B (coiled-coil domain containing 9B)
- CKM (creatine kinase, M-type)
- SVBP (small vasohibin binding protein)
- PRKRIP1 (PRKR interacting protein 1)
- SUMO1 (small ubiquitin like modifier 1)
- ARSK (arylsulfatase family member K)
- MCOLN1 (mucolipin TRP cation channel 1)
- LUC7L2 (LUC7 like 2, pre-mRNA splicing factor)
- ZNF395 (zinc finger protein 395)
- LMLN (leishmanolysin like peptidase)
- RNF4 (ring finger protein 4)
- ZNF669 (zinc finger protein 669)
- SCNN1A (sodium channel epithelial 1 subunit alpha)
- N4BP2L2 (NEDD4 binding protein 2 like 2)
- WDR20 (WD repeat domain 20)
- DNAJB9 (DnaJ heat shock protein family (Hsp40) member B9)
- C4orf33 (chromosome 4 open reading frame 33)
- RTN4RL2 (reticulon 4 receptor like 2)
- NDFIP2 (Nedd4 family interacting protein 2)
- HES1 (hes family bHLH transcription factor 1)
- SESN1 (sestrin 1)
- GPN3 (GPN-loop GTPase 3)
- OSCP1 (organic solute carrier partner 1)
- KPNA5 (karyopherin subunit alpha 5)
- PARP8 (poly(ADP-ribose) polymerase family member 8)
- CAV2 (caveolin 2)
- ETV3 (ETS variant transcription factor 3)

Low expression (100):
SLC19A2, MAGEA12, CYP51A1, BACH2, VCPKMT, EIF4EBP1, VIM, EVL, DISP1, CDKN1B, GGACT, CACNA1A, F13A1, P2RX4, PIP, DNAH9, BCO2, ZNF444, ZNF362, GLRX, DCLRE1A, TAF10, TSPYL2, SH2B3, SVIP,
ZC3H6, ZNF33A, PPP1R2B, NDEL1, COL6A3, C18orf32, GEMIN2, ZNF805, ZNF22, TMEM41B, YPEL5, GVINP1, ZNF711, ICAM5, SDHAF4, KLF2, CASP10, CPN1, ADAMTS7, SMTN, ATP6V0A1, COX19, PSMC1, JPT1, SELENOK,
MSANTD3, KIAA1958, ERMARD, ATP9A, BSDC1, IQCJ-SCHIP1, NRXN3, ATE1, FSD1L, NFYB, CFAP410, MRPL52, MT1X, ZNF503, ZBTB25, NRBF2, TIMM8A, KMT5B, GEMIN6, AGAP2, UPRT, YAE1, SNAP23, S100A3, CSNK1A1L,
KLK7, SRSF9, KPTN, ABLIM3, SPATA33, SLC4A3, ZNF658, TESC, STC2, ZNF766, SAMD12, EXPH5, MT1L, WTAP, TMEM161B, C1orf52, LRP1, SESN2, SGCE, SRRD, TSC22D4, ARSD, SGTB, PDE2A, ANGPTL4
